Organism: Homo sapiens
Source: Harmonizome dataset LINCS L1000 CMAP CRISPR Knockout Consensus Signatures
Set type: gene perturbation
Association: gene-gene associations by differential expression of gene A following perturbation of gene B
Measurement: gene expression by L1000 assay

Increased expression (250):
SIRT3, TLCD3A, SERPINA1, STC2, SELENOP, BGN, G0S2, VEGFA, CA12, NDRG1, CHI3L1, SELENBP1, CTSZ, LTBP1, LYZ, RBM47, KRT15, STEAP3, MXRA5, LPAR1, LRRC17, TNFAIP6, CFI, IL17RB, CDH1,
BEX1, KRT5, MARCKSL1, MATN2, TACSTD2, COL6A3, ID4, PPBP, TCN1, LYN, PF4, LTF, DDAH1, NTS, IGFBP6, GCA, PGGHG, VTCN1, TALDO1, MMP7, GAL, PRR7, PTN, CLEC11A, HAS2,
PLCB1, CD151, HOMER2, CDH2, AGT, CST7, NES, IGFBP4, EIF5B, MGP, LBH, RPS4Y1, AKAP7, FKBP10, RBBP8, HMGB2, TMT1A, CD9, ELN, FERMT1, COL1A2, CALR, CD81, NTRK2, ALDH2,
CD8A, FSTL1, CRABP1, ADD3, UCHL1, SERPINB5, KCNJ16, KRT19, PCP4, CDC20, CLEC5A, KIF2C, TBC1D16, PPP1R3C, MMP9, PKP1, GNLY, REC8, GSTT1, CHMP4A, MAP2K6, IMPA2, PHKA2, ODC1, IGFBP5,
TMEM41B, ZNF589, CEBPA, PCOLCE, ALB, SCG5, CYP4B1, CP, CD248, INHBA, RNF24, JAKMIP2, KRT18, NUSAP1, GLG1, AZU1, TUBB2B, MAP1A, ACAN, BBOX1, POLR2L, DIRAS3, KCNJ15, ADCY1, PENK,
KRAS, AUTS2, CBX5, ANKRD11, ACSM3, DHCR24, SH3YL1, MXRA7, RCAN1, MTARC1, SMOX, NRXN2, RNF128, SORD, MT1X, ENAH, GCLC, PDLIM4, NELL2, PWP1, TMEM231, EEF1AKMT3, R3HDM4, RIC8A, SERPINH1,
RAB20, HAL, CA9, NKG7, LY6E, RESF1, CD1A, THY1, SMAD3, CSF3R, SLC2A3, XPO7, KLRK1, CD3E, COL6A1, FKBP9, NFKBIE, LTA4H, S100A11, NOTCH3, RND2, AP2A2, TESC, SRGN, TBL1XR1,
HMGN3, FLT3, SLC2A1, CDH3, ADAT1, FCER1G, CTSB, APOH, CFDP1, ATP13A3, SFTPA2, FADS1, DKK1, ARHGAP26, AHSG, NIPSNAP2, RGS4, BPGM, ANXA2P2, EFEMP2, WFDC2, CPVL, C11orf71, AGTR1, MSX1,
CBS, MT1H, DLK1, TLR2, SOX9, TIMM17B, ATP1B2, LTBP2, TCF7L1, DNPH1, AFP, TAF10, PRF1, TGIF1, PXDN, SLC7A8, IL2RG, VOPP1, RAPSN, AKR1C2, CD2, CAPRIN2, NAP1L4, GLUL, ICA1,
CALB1, GLYAT, NXT2, BCAT2, DDX21, PAPSS1, OBSL1, SEL1L3, SULT1C2, FAM86B1, PPIG, FGA, ARMCX2, PRODH, MCM6, TNFAIP8, GFOD1, SMYD3, MBNL1, CTDSPL, SETBP1, MXRA8, TBXA2R, TMEM80, PKM

Decreased expression (250):
RB1, STK10, MEF2C, CHP1, ADH1B, GNAS, KLF4, CLEC2B, CD36, HOPX, CA2, CEACAM6, LGALS13, GREM1, JCHAIN, RGS1, UGT2B17, THBS1, CALML5, TOX3, PCK1, SST, IFIT1, DCN, ISG15,
CD52, TPD52, ABCA8, ORC1, MAP7, PRKACB, CD55, CDK5R1, RSAD2, H2BC5, GIMAP6, POU2AF1, SLC26A3, ZEB1, PLA2G2A, COL15A1, CLIC5, GMFG, NTAN1, AMDHD2, HSD17B2, TNFRSF17, RPS6KA5, DNAJA3, AKAP12,
MFAP5, GDE1, COL10A1, CALD1, TFAP2C, SPON1, EPYC, FAM30A, IL6, SLC38A1, SPINK2, SLC38A2, CLGN, E2F8, REEP1, MYO1D, IFI44L, WIPF1, IRS2, OAS3, CLCA4, RUNX3, EHF, FKBP11, PPL,
IFI44, PDLIM3, HPGDS, ITIH5, MLPH, ENC1, FNBP1, AP1S2, AOX1, HERC5, L1CAM, PTGIS, TNFSF10, ETS2, CHMP5, NUPR1, HTR2B, ZNF91, IFI6, REG3A, KRT20, CD48, PTGER2, RPS27L, OAS2,
EDN3, ABCA12, ASS1, DUSP5, CCND2, UXT, NPR3, DAPK1, EMX2, COPA, DOCK9, TNIK, H1-2, ATP6V1G1, MX1, TSPAN12, SERHL2, FBN1, HPSE, C1orf115, CPE, SLC35A3, ZBTB38, PIP5K1B, ZKSCAN1,
NDUFB1, CD14, EEF2, COX7B, GRB7, ARL6IP5, PLEKHM1, PIK3CD, MARCKS, DEFA5, ARNT2, TRIM36, IL18, SEMA3C, GNG11, PRELID3B, PROM1, CD53, SOX11, SYCP2, ARHGEF3, ZG16, SPARCL1, NPTX2, PDZD2,
YTHDF1, SPTBN1, DUSP10, PLXNC1, AOC3, GCG, PLN, RAB11FIP1, ADAMDEC1, NCF4, GPNMB, CA4, RCBTB2, CMAHP, IL13RA2, KRT81, CTH, KRT7, LRRC1, MYO5A, ARHGEF18, SI, CTSK, FGF13, MS4A12,
CYTIP, S100A9, APOD, CD70, CCP110, LPAR6, DEPP1, CCL8, TAB2, NUDT15, IARS1, MED1, EVI2A, MICB, HPGD, ANKRD10, IFIT3, DES, ADH1C, RRAD, CEACAM5, ADH5, OSMR, ST6GALNAC5, MPHOSPH8,
EZR, TPH1, GAPDH, PSAT1, S100P, SEMA6A, PSAP, PIEZO1, PI4KA, CYB5R1, H1-4, SCGB2A2, ACKR3, MAL, EIF5A, IARS2, RFTN1, RBM3, USP32P2, BASP1, CELF2, ELK3, BAALC, OASL, IER5,
FOXN3, B2M, SERF2, EIF1, MAN1A1, KLK10, EDN1, FABP4, SPAG6, MYOZ2, HMGCS2, ZNF750, MOAP1, KRT24, UGT2B15, SYNC, CCL11, MPDZ, PDE4B, NUAK1, PEA15, SCARB2, UBAP2, EIF5, ITPR1

Gene set: AKR1A1
aldo-keto reductase family 1, member A1 (aldehyde reductase). This gene encodes a member of the aldo/keto reductase superfamily, which consists of more than 40 known enzymes and proteins. This member, also known as aldehyde reductase, is involved in the reduction of biogenic and xenobiotic aldehydes and is present in virtually every tissue. Multiple alternatively spliced transcript variants of this gene exist, all encoding the same protein. [provided by RefSeq, Jan 2011] (NCBI Entrez Gene Database, 10327)
Link: https://ncbi.nlm.nih.gov/gene/10327
